Organism: Mus musculus
Source: Enrichr library Drug Perturbations from GEO 2014
Set type: genes differentially expressed after treatment with a drug or compound
Resource: http://www.ncbi.nlm.nih.gov/geo/

Up-regulated or higher (498):
2510009E07Rik, Abcc5, Abcg1, Abhd12, Acot11, Adam8, Adam9, Adamtsl5, Adrb2, Agpat4, Ahnak, AIM1, Ak8, Aldh3b1, Amdhd2, Anpep, Anxa1, Anxa4, Anxa5, Ap5b1, Ap5s1, Apbb1ip, Aplp2, Apobec1, Apobr,
Aqp9, Arg1, Arhgap24, Arl11, Arl4c, Asprv1, Ass1, Atf3, Atp6v1c1, Axl, B3gnt8, Bag3, BC117090, Bcl2a1c, Bcl2a1d, Bcl6, Bhlhe40, Bst1, Btg1, C130050O18Rik, Ca13, Ca4, Camk1, Capg, Capn2,
Card11, Casp7, Cav1, Ccl17, Ccl5, Ccl6, Ccng1, Ccr5, Cd14, Cd180, Cd274, Cd276, Cd300ld, Cd300lf, Cd300lg, Cd33, Cd52, Cd68, Cd74, Cd80, Cd83, Cd84, Cd86, Cd9, Cdc25b,
Cdc42ep2, Cdc42ep3, Cdh1, Cdk14, Ceacam10, Cert1, Cfp, Ch25h, Chi3l1, Chil3, Chmp2a, Ciita, Clec10a, Clec4a1, Clec4a3, Clec4b1, Clec4d, Clec4e, Clec4n, Clec7a, Clic1, Clock, Cmtm3, Cmtm4, Cnr2,
Col23a1, Coxfa4l3, Cpne2, Cpped1, Cracr2b, Creb5, Crisp1, Csf1r, Csf2ra, Csf2rb2, Csta2, Csta3, Cstb, Cstdc4, Ctsa, Ctsb, Ctsc, Ctsh, Ctss, Cttnbp2nl, Cxcl16, Cxcl2, Cxcr2, Cyp4v3, Cyria,
Cysltr1, Cyth3, Dab2, Dapk1, Dbndd2, Dcstamp, Ddhd1, Degs1, Dennd2a, Dnase1l1, Dok2, Dok3, Dpep2, Dram1, Dusp1, Dusp16, Ear6, Ecm1, Egr1, Egr2, Emp1, Eps8, Errfi1, Ets2, Eva1b,
Evi2a, Evl, F10, F13a1, F2rl2, F7, Fam181b, Fam20c, Fam89b, Fas, Fblim1, Fbxo4, Fcer1g, Fcgr3, Fcgr4, Fes, Ffar2, Fgf13, Fgr, Flot2, Flrt3, Fos, Fpr1, Fpr2, Fstl1,
Furin, Fxyd5, Fyb1, Gab1, Gabarap, Gamt, Gas7, Gask1b, Gdf15, Gdpd1, Gja5, Gngt2, Gnpda1, Gns, Gpcpd1, Gpnmb, Gpr137b, Gpr171, Gpr183, Gpr68, Gypc, H2-Aa, H2-Ab1, H2-DMa, H2-DMb1,
H2-DMb2, H2-Eb1, H2-M2, H2ac18, Hal, Haus8, Havcr2, Hcar2, Hebp1, Hgfac, Hgsnat, Hlx, Hmox1, Hr, Hvcn1, I830077J02Rik, Id2, Ids, Ifi27l2a, Igf1, Igf2bp2, Il10ra, Il10rb, Il13ra1, Il18,
Il1a, Il1b, Il1r2, Il1rn, Il2rg, Il4i1, Il7r, Iqgap1, Irak2, Irf4, Irf5, Itgae, Itgam, Itgb2, Bri3, Itprid2, Jaml, Junb, Kcnk13, Kcnn4, Kcp, Kctd12, Mpp1, Klf4, Klhdc4,
Klhl9, Klk1b1, Klk1b11, Klk1b27, Klk1b4, Klk1b8, Lamp2, Large1, Lasp1, Lcn2, Leng9, Lgals8, Lgmn, Lhfpl2, Lilra6, Lilrb4a, Lilrb4b, Lima1, Lipn, Litaf, Lmna, Lrg1, Lrp1, Lrp12, Lrpap1,
Lrrk2, Lst1, Ltf, Lxn, Ly9, Ly96, Lyz1, Lyz2, Magee1, Marchf1, Marcks, Mcub, Mdfic, Mertk, Mfge8, Mgl2, Mgll, Mmp12, Mmp13, Mmp14, Mmp8, Mmp9, Mocos, Mreg, Ms4a6d,
Ms4a7, Msn, Msrb1, Mag, Mtss1, Myo1f, Myo5a, Nabp1, Nagk, Nck1, Nckap1l, Nfam1, Nfkbia, Ngp, Niban1, Niban2, Nqo2, Nr1h3, Nrp1, Oit3, Olfm1, Olfml2b, Osm, P2rx4, P2ry13,
P2ry14, P2ry6, Pald1, Pde8a, Pdgfa, Pdpn, Pdzk1ip1, Phlda1, Phlda3, Pid1, Pik3r6, Pilra, Pilrb1, Pira11, Pira4, Pira6, Plau, Plaur, Plcb2, Pld2, Pld3, Pld4, Plec, Plek, Plekha1,
Plekho2, Plk3, Plscr1, Pon2, Prmt2, Prr15, Prr33, Ptgir, Ptpn12, Ptprc, Ptpro, Pmp22, Pycard, Qpct, Rab11fip5, Rab19, Rab7b, Rai14, Rapsn, Rasgrp1, Rbms1, Retnlg, Rgl1, Rgs1, Rhoc,
Rin2, Rnase2a, Rnase6, Rnd3, Rnf103, Zfp36, Rpl3l, Rusc2, S100a1, S100a4, Saa3, Samd9l, Samhd1, Sat1, Scel, Scimp, Sdc3, Sdc4, Sdcbp, Septin8, Serpinb12, Serpinb6a, Sgk1, Sgpl1, Sh2d1b1,
Sh3bp2, Sh3glb1, Sh3pxd2b, Sh3tc1, Shisa5, Shtn1, Sidt2, Sirpa, Sirpb1a, Skil, Slamf9, Slc11a1, Slc15a3, Slc23a2, Slc25a45, Slc29a3, Slc2a6, Slc39a4, Slc41a2, Slc49a3, Slc52a3, Slc66a3, Slc6a12, Slc6a4, Slc6a6,
Slc7a11, Slc7a2, Slfn1, Smox, Smpdl3a, Smpdl3b, Snx1, Snx24, Snx7, Soat1, Socs3, Sphk2, Sppl2a, Srd5a3, Sri, Srxn1, Stfa2, Stfa3, Stx3, Taf9b, Tax1bp3, Tbc1d9, Tcf7l2, Tdrd7, Tgfbi,
Tgfbr2, Tgfbr3, Tgm2, Ticam2, Timp2, Tlr13, Tlr2, Tlr4, Tlr6, Tlr7, Tmem106a, Tmem154, Tmem65, Tmem86a, Tmsb10, Tnfaip2, Tnfrsf21, Tnfrsf22, Tnfrsf9, Tnni2, Tob1, Lcp1, Tpm4, Trem2, Trf,
Trp53inp2, Trpv2, Ttc39a, Tulp4, Twsg1, Tyrobp, Uap1l1, Unc93b1, Upp1, Vim, Vwa5a, Vwf, Wfdc17, Wfdc18, Wfdc21, Wsb2, Zc3h12d, Zfand2a, Zfhx3, Zfp36l1, Zfp473, Zfp710, Zranb3

Gene set: valproic acid mus musculus gpl6885 gse35291 chdir
Study: GSE35291
